Organism: Homo sapiens
Source: Harmonizome dataset LINCS L1000 CMAP Signatures of Differentially Expressed Genes for Small Molecules
Set type: small molecule perturbation
Association: gene-small molecule associations by differential expression of gene following small molecule perturbation
Measurement: gene expression by L1000 assay

Increased expression (105):
1060P11.3, A2M, AEBP1, AHCY, ALDH5A1, ALOX5AP, ANK3, AREG, ASPN, ATF3, ATP6AP1, BABAM2, BCAP31, BEX1, BEX3, BHLHE40, C6orf62, CCN1, CCN2, CDH1, CEACAM6, CHGB, COBL, COL10A1, COL6A2,
COL6A3, COMP, COTL1, CTTN, EEF1A2, EGR1, EGR2, EGR3, FABP7, FKBP1B, FOSB, FOSL1, GGH, GJA1, GPM6B, H2BC5, HEY1, HMGCS2, IFI6, IGFBP3, ITM2A, KDELR3, LAGE3, LAPTM5, LGALS1,
LIMA1, LRRC15, LTF, MAFF, MDFIC, ME1, MICAL1, MPPED2, MTUS1, MYL12B, NEFH, NEFL, NPR3, NR4A1, NSF, NTS, PECAM1, PGK1, PHLDA1, PIR, PLBD1, PLS3, PLVAP, PODXL, POSTN,
PRNP, RBKS, RBP1, RETREG1, RGCC, RPL26L1, S100P, SCD, SDC2, SEL1L3, SERPINE2, SLC37A4, SORD, SPARC, SPINK2, SPP1, STMN2, TAGLN, TAL1, TIPARP, TMEM158, TMEM176A, TMEM176B, TMEM45A, TMEM47,
TPGS2, TSPAN13, TSPAN7, VAT1, VWF

Decreased expression (158):
ABL1, ADAMTS1, ADNP, ADO, ADRB2, AMIGO2, AOPEP, ARHGEF3, ARID4B, ARL4A, B4GALT5, BACH1, BAG5, BARD1, BTG1, CA12, CCNE2, CCNF, CCNJ, CD24, CDC25A, CDC42EP4, CDCA4, CDK17, CDKN1B,
CDKN1C, CDKN2AIP, CEBPB, CEBPD, CGRRF1, CHI3L1, CKS2, CLU, CSTA, CXCL11, CYP1B1, DBF4, DCLRE1C, DDIT4, DKK1, DNAJB1, DST, DUSP1, DUSP4, DUSP5, DUSP6, DYRK2, EIF5, ELANE, EMX2,
ENC1, FBXO34, FBXO5, FEM1B, FKBP5, FN1, FOXO3, FZD7, GABRP, GADD45A, GATA6, GCH1, GDF15, GRB7, HES1, HNMT, HNRNPDL, HOXA10, HOXA5, HSPA6, IER3, IER5, INTS6, IRS2, JADE2,
JCHAIN, JUN, KAT6A, KCTD12, KIN, KLK5, KRT14, KRT15, KRT7, LCN2, LRIF1, LRIG1, MAT2A, MCL1, MED17, MNDA, MTF2, MYBL1, MYC, N4BP2L2, NEDD9, NET1, NFIL3, NFKBIA, NOTCH2NLA,
NRBF2, NRIP1, PDE4B, PDGFA, PDZRN3, PEG10, PLPP3, PMAIP1, POLR1C, PPL, PPP1R3D, PTGDS, PTGER4, RARRES1, RBM15, RGS2, RNF138, RPP38, RRS1, RYBP, S100A8, S100A9, SAV1, SERPINE1, SERTAD3,
SETBP1, SFRP1, SGK1, SIK1, SIRT1, SLC30A1, SLC5A3, SMAD3, SPOCK1, SPRY2, SRSF7, STAR, SUV39H1, TACSTD2, TBX3, TCF7L2, TFAP2C, TGFBR3, TGIF1, TLE1, TP53BP2, TSC22D1, TSC22D2, USP1, VEGFA,
WEE1, ZBED5, ZBTB16, ZCCHC2, ZFP36L2, ZHX2, ZNF217, ZNF318

Gene list: BRD-K79090631_CGP-60474_MCF10A_3_h_0.04_um
